CENPF
Homo sapiens, CM4AI KOLF21J CRISPRi Gene Perturbation Atlas, Harmonizome

Up-regulated genes (347):
TMEM272, TRIM47, CAPSL, FBP2, GIPC3, DPCD, LYG1, SPMIP4, C1orf74, SLCO2B1, CC2D1A, C10orf105, ZNF449, THPO, FYB2, ASB14, EVPLL, DNAH6, MMP13, SIM1, TF, USP27X, NPY, DRC12, MORN5,
OR52A1, HGF, MSL2, YAE1, CCDC30, REM2, EDNRB, H2BC13, OASL, PLA2G2A, H2BC6, SMPDL3A, LSMEM1, PCSK1, KLK1, BTBD18, GLO1, EPSTI1, DGCR6, ERVK3-1, RNF39, MBNL1, CCK, TUBAL3, CCDC152,
GUCY2F, MMAB, FCN3, RAD9B, HAAO, CTBS, C6orf52, GNE, CCNA1, RERE, FARSA, SPMIP11, TNK1, CRYAB, AOC2, LARP4, B9D1, PFKFB4, H2BC10, ADGRA2, GOLGA6B, RELN, CPED1, DENND6B, DES,
KLK5, LRRC3, TMEFF1, DENND5B, RAB28, PLEKHD1, DCAF12L2, IL12A, PPP1R3C, CENPA, NTRK2, ADGRG1, C22orf31, ADAMTS9, SPRTN, PPP2R5C, ZBED6, MYO1D, SACS, TMEM17, KLF4, PPP1R3E, ATP12A, GSTM4, AGXT2,
GPR78, FRMD4A, HSD17B13, CPXM1, TMEM238L, ZMYM4, BLNK, GUCY1B1, ZSCAN20, TMEM92, CYP2B6, GABRG3, FREM3, ACSL1, PPP1R27, TNNI1, CA4, ANKRD65, POU2F3, AKAP10, DPPA2, CRYBB1, MYCT1, RASL10A, PRSS22,
FOXP2, PIRT, QRFPR, ZNF572, BTN3A1, DCAF12L1, TP53INP2, TGM4, TRHR, TMC8, TIGD6, PREX2, DPEP1, INPP4B, DAAM2, KLHDC1, HACL1, LYL1, TMEM278, DNM1, AZU1, VASN, APOL6, ITPRIPL1, RASA1,
PSMB9, IZUMO1, ADAMTS14, SCN1B, MARCHF11, IL5, PPFIA2, SH2D4B, APOBEC3B, CKM, CCR9, SALL4, ISYNA1, NCMAP, OVCH2, CFAP157, ANPEP, TMEM204, PLGLB1, MXRA5, CFAP44, TNNC1, SRBD1, FGF23, ZSCAN25,
S1PR1, ARSI, ICAM3, PYGM, HCRT, VPS33B, HTR1B, PPP1R36, PRSS27, DOCK1, USP6, SLC5A4, TRIM62, EHBP1L1, CATSPER4, PHETA2, RAC2, NUTM2B, TNFSF13B, MMP19, SRF, GRHL3, SERPINF2, CD48, ABTB1,
SYCP3, A4GALT, NXNL2, LRRC71, TCL1B, FAM209A, PHF24, SPARC, CDH8, FGF9, NMUR2, ZDHHC24, MYO18B, ZCCHC18, CLDN3, MARCHF9, GPC2, BMP2, ELFN1, NANOGP8, AOC3, NOMO2, FSTL3, ZNF2, ARHGAP44,
DGKE, MUC19, DPH6, MARVELD1, ZNF782, OXER1, C2CD4D, MPZL2, MAPK15, H4C1, GSAP, EFNA1, KLHL11, PDGFRA, SLC5A5, EPHX4, TMC3, ARL15, RRS1, SLC38A8, CYP7B1, DLEC1, EGFLAM, RIN1, LRRTM1,
HNF4G, ATP13A2, CCNP, SYT5, GPR20, CSPG4, LIG4, KCNK10, ZNF831, FSTL5, SLC5A11, GADL1, ADM2, KMO, ADGRB2, SYTL3, SLC22A8, PLEKHB1, GLYATL3, ATG16L1, LYST, SMKR1, POU4F1, ALDH1A3, MSH4,
CSGALNACT1, AIG1, CTAGE9, LRRC43, HTR1A, PSPN, OXTR, GRIK2, RBM11, BNIPL, GATAD1, RGL3, SCN7A, ARHGAP17, STARD10, HPCAL4, CHODL, TRMT61A, FAM24B, GPAT3, ITPRIPL2, KLF5, SFXN5, UCMA, PATL2,
LYPD3, BHLHA15, ADAMTS5, HCN2, TXLNB, IFIT3, DHX36, SPEF1, LRRC8E, AHNAK2, EOLA1, TTPA, NCR3LG1, GYS2, WDPCP, ANKRD63, DUSP18, PIPOX, MAFF, ZBTB9, SEC22A, PSMD9, GSG1L, CCDC172, GPRC5A,
IGFL4, GMPR, SSUH2, PROB1, LYSET, NGB, BPIFB1, IL7R, SLC25A45, NPIPB7, TMEM100, PTP4A3, ATP8B4, GSC, ZNF292, SLC45A2, MLIP, TECTA, CELA3B, TAF4B, HTR1D, ETFBKMT
